Gene set: CRCGN015_MCF10A.TP53.M_24H:P12
Species: Homo sapiens
Database: Harmonizome dataset Carcinogenome Chemical Perturbation Carcinogenicity Signatures
Description: megestrol 11.07 um perturbation at 24 h in MCF10A.TP53.M (Carcinogenome)
Set type: small molecule perturbation
Association: gene-small molecule perturbation associations by differential expression of gene following small molecule perturbation
Measurement: gene expression by L1000 assay

Increased expression (36):
PLS1, ACAA1, IARS2, IL1B, CLNS1A, THAP12, GNA15, NARS2, CENPE, KLHL9, IER3, FHL2, PPP2R5E, GET1, OLFML2B, MAST2, DHCR7, ALG8, C2CD2, EVL, CTSV, SERPINH1, MEMO1, RAC2, RPS6KA1,
GLIPR1, SYNGAP1, LIPG, PCNA, AAMDC, FRMD4B, HSD3B1, GDPD5, KIF20A, MALT1, KLHL21

Decreased expression (59):
POLR2I, TRAPPC3, KIF14, ACOT9, HACD3, NGRN, TBCB, MRPS15, PSENEN, DNAJC15, ADRB2, STXBP2, TMEM35B, PRR15L, RGS2, ZNF345, NDUFB11, SF3A3, TCEAL4, TRIM39-RPP21, PRKAG2, CDKN2C, POLR2J3, MRPS11, ZNF768,
LIN37, TSC22D3, ZNF146, PDCD5, TARS2, NR3C2, VTI1B, MMP23B, SPIN2B, FLT4, ZNF76, ZMYM4, H2BC3, TMEM147, DCTN1, MRPL46, QTRT1, UPK1A, RNF146, PENK, CD2BP2, GPKOW, HERC2, LOC102724594, XPNPEP3,
RNF2, DNAJB1, CAMTA1, HIVEP1, CHST8, MAP7D3, ZKSCAN3, SNAPC5, SLC68A1
